GCSH
Homo sapiens, Enrichr library LINCS L1000 CRISPR KO Consensus Sigs

Set type: genes differentially expressed after knockdown, knockout, mutation or overexpression of the named gene
Resource: https://maayanlab.cloud/sigcom-lincs/#/Download

Up-regulated or higher (243):
ACAA2, ACOT9, ACOX2, ADA2, ADAM28, AFP, AGRN, AHCY, AIM2, AKR1C1, AKR1C2, AKR1C3, ALB, ALDH2, ALDH5A1, AMT, AMZ2, APOA2, ARFGEF1, ARG2, ARMCX2, ASGR1, ASNS, ASRGL1, BANK1,
BBOF1, BCAM, BEX1, BHLHE41, BID, BPHL, CAP2, CAPG, CASP10, CCR7, CD2, CD3D, CD8A, CES2, CETN2, CFB, CFD, CHCHD2, CIB2, CKB, CKLF, CLDN10, CLEC4A, CLEC7A, CLMN,
CNPY3, COL18A1, COL1A2, COL4A6, COL6A3, CP, CPE, CPVL, CS, CSTB, CTSH, CTSZ, CX3CL1, CXCL10, CXCL11, CXCL13, CXCL9, CYBB, CYP1A1, CYP4B1, DCLRE1C, DEFB1, DENND1B, DHDDS, DLK1,
DNAJB6, DOK5, E2F5, ENPP1, EPCAM, EPS8L2, ESD, FAM13A, FAXDC2, FCER1G, FGA, FGFR1, FGFR3, FGL2, FIS1, FKBP1B, FXYD2, FZD5, G0S2, GALNT6, GMPR, GNAS, GRB7, GTPBP8, GYG2,
GZMK, HLA-DMB, HLA-DQA1, HNMT, HOXB2, ID1, ID4, IDO1, IFITM1, IFRD2, IGSF1, IGSF6, IKZF1, IL10RB, IL2RB, IL32, IL7R, INAVA, INHBB, IPO5, ITM2C, KCTD14, KRT17, KRT18, KRT81,
KYNU, LBH, LDOC1, LEPROT, LGALS2, LGALS3, LTB, LYPD1, LYZ, MAGEA3, MAGEA6, MAGEB2, MAP2K6, MARCKSL1, MEA1, MLF1, MMP13, MNDA, MPP1, MRPL57, MRS2, MSMB, MUC16, MUC5B, MXRA7,
MYBL1, NELL2, NFKBIE, NFU1, NIPSNAP2, NQO1, NQO2, OPHN1, PBX2, PCBP2, PCK2, PDCD10, PDGFC, PEG10, PEG3, PGGHG, PLBD1, PLCXD1, PLD3, PLIN1, PNPLA2, POLR2L, PPFIBP2, PSMA1, PTGER3,
PTPN4, PVALB, QPCT, RAB20, RAB32, RAD54B, RANBP1, RASGRP1, RBM47, RBP4, RCN2, RETREG1, RGS10, RNASE6, S100A2, S100P, SCGB1D2, SCGB2A1, SCNN1A, SDC2, SELENBP1, SELENOP, SELL, SEPHS1, SERPINA1,
SERPINA5, SERPINB9, SERPINF1, SERPINI1, SEZ6L2, SHTN1, SINHCAF, SIRT3, SIRT5, SIX1, SLAMF7, SLC16A5, SLC22A4, SLC25A13, SLC25A46, SLC35E3, SLC7A11, SMARCA1, SNCG, SNX10, SPAG16, SRC, SSR4, ST6GAL1, STEAP3,
SUCLA2, TALDO1, TCTA, TFDP1, TGFBI, TM4SF1, TMEM135, TMEM14B, TNFSF10, TNNT1, TOX3, TUBB2A, UCP2, UGP2, VAMP1, ZC2HC1A, ZNF195, ZNF239

Down-regulated or lower (245):
ABCA8 ABCB1 ABLIM3 ADAMTS1 ADCY9 ADH1B ADI1 AEBP1 AK1 AKR1B10 ALDH1A3 AMD1 AOX1 APCS APOLD1 AQP4 ARL6IP5 ARPC5L ARPP19 ATP10D ATP1A1 ATP2B4 ATP8A1 BASP1 BCHE
BMP7 C1R C4BPA C9 CASP2 CCDC47 CCP110 CD163 CD164 CD59 CDH19 CDK17 CDK19 CELF2 CHP1 CLTB CNR1 COL14A1 CRP CSRP2 CTBP2 CTNNAL1 CTPS1 CXCL12 CXCL2
CXCL5 CXCL6 CXCL8 CYP2C9 DAB2 DCN DNAJA3 DNAJC7 DSG3 DUSP1 ECM1 EDF1 EDN3 EEF1D EFEMP1 EFNB2 EIF5A ENPEP F12 FBLN5 FCGR3B FCN3 FEZ1 FGF1 FGFBP1
FOSB FOXD1 GALNT7 GAS1 GATA6 GNG12 GOLPH3 GPM6A GPM6B GREM1 GRIA2 HECA HIBCH HIGD2A HMGCS1 HNRNPAB HOPX HPGD HS3ST2 HSD17B2 HSD17B6 HSPA1A HTR2B IFI6 IFIH1
IGFBP2 IGLL1 IKBKE IL13RA2 IL6ST IRS2 ITPRID2 JAM2 JUNB KANK1 KANK2 KLF4 LBP LGALS4 LIPG LMO3 LMO4 LPCAT1 LTBP3 LUM LYVE1 MAF MALL MAN1A1 MAOA
MAOB MAP3K5 MAP7 MAX MCL1 MED13L MEX3C MFAP5 MGP MLC1 MMRN1 MOXD1 MRPS30 MS4A4A MTCL1 MX1 MYB MYH11 MYO6 NCF4 NCKAP1L NETO2 NFASC NOTCH2 NOTCH2NLA
NPR3 NRCAM NRN1 NT5E NUSAP1 OSBPL1A OXA1L PAPPA2 PCNA PDGFRA PDIA3 PDLIM2 PDZRN3 PENK PHACTR1 PHLPP1 PI3 PIEZO2 PLA2G2A PLA2G4C PLSCR4 PMP22 PNISR PRG2 PROM1
PRR7 PRSS3 PSD3 PTGER4 PTHLH PTPRZ1 RAD23B RARRES1 RASSF1 RB1 RBM34 REEP1 RELN REV3L RFTN1 RMND5A RND3 RUNX1 S100A8 SCRG1 SECISBP2L SERPINB2 SERPINB4 SERPINB5 SERPINE2
SFRP1 SFRP4 SLC12A2 SLC1A1 SLC20A1 SLC26A2 SLC4A4 SLC75A1 SMARCA2 SMARCA4 SMPDL3A SNAP25 SRPX STK10 SUCO SYNM SYT11 TAC1 TCIM TDO2 TFF3 THBS1 THBS2 TMED9 TMEM100
TMEM158 TNIK TPD52L1 TRAF3IP2 TRAPPC3 TSC22D2 TSPAN13 TSPYL1 TUFT1 TYRP1 UBN1 UGT2B4 VNN1 VPS4B VSIG4 WWTR1 ZIC1 ZNF302 ZNF365 ZNF589
